CPC006 PL21 6H-BRD-K25737009-40.0
Homo sapiens, Enrichr library LINCS L1000 Chem Pert

Set type: genes differentially expressed after treatment with a drug or compound
Resource: https://clue.io/

Up-regulated or higher (145):
ABR, ACO2, ACOX1, ADH5, AKAP13, ALDH9A1, ALDOA, ALG8, ANGPT2, APBA1, ARHGEF3, ARIH1, ARL3, ASPN, ASRGL1, ATN1, ATP6V0E1, ATP6V1E1, BIN3-IT1, BMP10, C1orf35, C2CD5, C5, CACNG4, CACNG5,
CAPRIN1, CASKIN2, CBLL1, CCL25, CCND2, CDH3, CDHR1, CEBPD, CLCNKB, CLDN15, CLEC1B, CLIP1, COCH, COPZ2, CPN2, CYP2W1, CYP51A1, DDX28, DKFZP434A062, DLEC1, DMWD, DTL, EI24, EPOR, EXOSC4,
FBXL12, FBXO9, FCGR2A, FRS3, FRY, GJB3, GRIN1, GUF1, H2BC4, HDC, HDGFL3, HIGD1B, HLF, HOMER2, HUNK, HUS1, IL6ST, INTS9, IRS4, ITCH, KCNMA1, KIAA0753, KIF5C, KIRREL1, LSM14A,
MARS1, MICOS10P1, MLEC, MTMR7, NCR1, NOC2L, NPDC1, NPEPL1, NPHP1, NPHP4, NQO2, NR0B1, NR0B2, NRP2, NTRK2, OAT, ODR4, PAX8, PGRMC1, PLSCR2, PLXDC1, PLXNA1, PODXL, POLR2I, POLR3F,
POU3F2, PPP1R14B, PPP2R5D, PSORS1C2, PTPRJ, RAD50, REEP4, RFPL2, RFX1, RNASEH2A, RPA1, RPAP1, RPL18, RREB1, SLC14A2, SLC29A1, SLC30A10, SMC1A, SOD2, SPINK2, SPPL2B, SQLE, SRC, SSTR3, SYNRG,
TAF1A, TAF5, TBC1D1, TCP11L1, TRIM13, UBE2L6, VWA7, WASHC3, WASHC4, WNT7A, XK, XPNPEP2, ZNF329, ZNF821, ZNF83, ZSWIM1, ZWILCH, ZWINT, ZXDB, ZXDC

Down-regulated or lower (91):
- ADRB3 (adrenoceptor beta 3)
- CENPC (centromere protein C)
- CCND3 (cyclin D3)
- SEC61A2 (SEC61 translocon subunit alpha 2)
- CHST3 (carbohydrate sulfotransferase 3)
- DKC1 (dyskerin pseudouridine synthase 1)
- EGFR (epidermal growth factor receptor)
- DNAJC9 (DnaJ heat shock protein family (Hsp40) member C9)
- KDSR (3-ketodihydrosphingosine reductase)
- ADAM3A (ADAM metallopeptidase domain 3A (pseudogene))
- ARL6IP4 (ARF like GTPase 6 interacting protein 4)
- HMBS (hydroxymethylbilane synthase)
- HTR5A (5-hydroxytryptamine receptor 5A)
- ETV5 (ETS variant transcription factor 5)
- INAVA (innate immunity activator)
- CRISP3 (cysteine rich secretory protein 3)
- EED (embryonic ectoderm development)
- C8orf44 (chromosome 8 putative open reading frame 44)
- RXYLT1 (ribitol xylosyltransferase 1)
- RPL39L (ribosomal protein L39 like)
- FHL2 (four and a half LIM domains 2)
- ACAA1 (acetyl-CoA acyltransferase 1)
- ARHGAP25 (Rho GTPase activating protein 25)
- CPOX (coproporphyrinogen oxidase)
- COL18A1 (collagen type XVIII alpha 1 chain)
- COG7 (component of oligomeric golgi complex 7)
- BDH1 (3-hydroxybutyrate dehydrogenase 1)
- CDK2 (cyclin dependent kinase 2)
- APBB2 (amyloid beta precursor protein binding family B member 2)
- DYNLL1 (dynein light chain LC8-type 1)
- CASP7 (caspase 7)
- DCAF8 (DDB1 and CUL4 associated factor 8)
- FH (fumarate hydratase)
- NELFB (negative elongation factor complex member B)
- MYL9 (myosin light chain 9)
- COL4A3 (collagen type IV alpha 3 chain)
- SMARCC1 (SWI/SNF related BAF chromatin remodeling complex subunit C1)
- RGS10 (regulator of G protein signaling 10)
- CHMP6 (charged multivesicular body protein 6)
- PTK2 (protein tyrosine kinase 2)
- CRK (CRK proto-oncogene, adaptor protein)
- ACTB (actin beta)
- CTNNA1 (catenin alpha 1)
- AJAP1 (adherens junctions associated protein 1)
- PGRMC1 (progesterone receptor membrane component 1)
- CBFA2T2 (CBFA2/RUNX1 partner transcriptional co-repressor 2)
- CD320 (CD320 molecule)
- DOC2B (double C2 domain beta)
- APRT (adenine phosphoribosyltransferase)
- FBXW4P1 (F-box and WD repeat domain containing 4 pseudogene 1)
- OXCT1 (3-oxoacid CoA-transferase 1)
- GATA3 (GATA binding protein 3)
- EPHA4 (EPH receptor A4)
- XBP1 (X-box binding protein 1)
- SNTB2 (syntrophin beta 2)
- DLGAP1 (DLG associated protein 1)
- NRAS (NRAS proto-oncogene, GTPase)
- ALDH6A1 (aldehyde dehydrogenase 6 family member A1)
- ATP5MJ (ATP synthase membrane subunit j)
- SCAND1 (SCAN domain containing 1)
- SLC35F6 (solute carrier family 35 member F6)
- BRCA2 (BRCA2 DNA repair associated)
- HLA-DPA1 (major histocompatibility complex, class II, DP alpha 1)
- CSNK1E (casein kinase 1 epsilon)
- DHDDS (dehydrodolichyl diphosphate synthase subunit)
- SMNDC1 (survival motor neuron domain containing 1)
- BCAT1 (branched chain amino acid transaminase 1)
- AQP1 (aquaporin 1 (Colton blood group))
- ACSL5 (acyl-CoA synthetase long chain family member 5)
- GNAT1 (G protein subunit alpha transducin 1)
- ACOT7 (acyl-CoA thioesterase 7)
- FERMT2 (FERM domain containing kindlin 2)
- COBLL1 (cordon-bleu WH2 repeat protein like 1)
- ADCY2 (adenylate cyclase 2)
- ERN1 (endoplasmic reticulum to nucleus signaling 1)
- EML3 (EMAP like 3)
- BATF (basic leucine zipper ATF-like transcription factor)
- AP1M2 (adaptor related protein complex 1 subunit mu 2)
- UBE3C (ubiquitin protein ligase E3C)
- DNAJC15 (DnaJ heat shock protein family (Hsp40) member C15)
- ASH1L (ASH1 like histone lysine methyltransferase)
- EDNRB (endothelin receptor type B)
- TJP1 (tight junction protein 1)
- PLPP1 (phospholipid phosphatase 1)
- CDC42 (cell division cycle 42)
- ETV6 (ETS variant transcription factor 6)
- NOTCH1 (notch receptor 1)
- CPNE6 (copine 6)
- DEPDC5 (DEP domain containing 5, GATOR1 subcomplex subunit)
- HFE (homeostatic iron regulator)
- G3BP1 (G3BP stress granule assembly factor 1)
